# Hexylresorcinol_CHP-212

Organism: Homo sapiens
Source: Harmonizome dataset Tahoe Therapeutics Tahoe 100M Perturbation Atlas
Set type: drug perturbation
Association: gene-drug perturbation associations by differential expression of gene following drug perturbation
Measurement: gene expression by RNA-seq

Hexylresorcinol perturbation in CHP-212 cell line (Tahoe Therapeutics)

Increased expression (100):
- IGF2 (insulin like growth factor 2)
- GAPDH (glyceraldehyde-3-phosphate dehydrogenase)
- AKAP12 (A-kinase anchoring protein 12)
- VIM (vimentin)
- RPL23 (ribosomal protein L23)
- ACTG1 (actin gamma 1)
- PLAT (plasminogen activator, tissue type)
- EIF1 (eukaryotic translation initiation factor 1)
- SEPTIN9 (septin 9)
- TMSB10 (thymosin beta 10)
- RPL37A (ribosomal protein L37a)
- PTMA (prothymosin alpha)
- TRIO (trio Rho guanine nucleotide exchange factor)
- ANTXR1 (ANTXR cell adhesion molecule 1)
- TLE4 (TLE family member 4, transcriptional corepressor)
- RPLP1 (ribosomal protein lateral stalk subunit P1)
- VCL (vinculin)
- NCOR2 (nuclear receptor corepressor 2)
- GULP1 (GULP PTB domain containing engulfment adaptor 1)
- MYH9 (myosin heavy chain 9)
- BRAF (B-Raf proto-oncogene, serine/threonine kinase)
- RPL19 (ribosomal protein L19)
- RNF213 (ring finger protein 213)
- EGR1 (early growth response 1)
- RPL38 (ribosomal protein L38)
- BPTF (bromodomain PHD finger transcription factor)
- TIMP3 (TIMP metallopeptidase inhibitor 3)
- BICD1 (BICD cargo adaptor 1)
- AP3B1 (adaptor related protein complex 3 subunit beta 1)
- PPFIBP1 (PPFIB scaffold protein 1)
- RPS23 (ribosomal protein S23)
- STAT3 (signal transducer and activator of transcription 3)
- NBR1 (NBR1 autophagy cargo receptor)
- SLC25A37 (solute carrier family 25 member 37)
- GOLGA4 (golgin A4)
- TBX2 (T-box transcription factor 2)
- RPS29 (ribosomal protein S29)
- FRMD5 (FERM domain containing 5)
- LPIN1 (lipin 1)
- VMP1 (vacuole membrane protein 1)
- CAMK1D (calcium/calmodulin dependent protein kinase ID)
- SLC6A6 (solute carrier family 6 member 6)
- THSD4 (thrombospondin type 1 domain containing 4)
- RPL17-C18orf32 (RPL17-C18orf32 readthrough)
- PDE8A (phosphodiesterase 8A)
- GPC5 (glypican 5)
- BCAS3 (BCAS3 microtubule associated cell migration factor)
- ASH1L (ASH1 like histone lysine methyltransferase)
- ATXN10 (ataxin 10)
- TNRC6B (trinucleotide repeat containing adaptor 6B)
- PTPRD (protein tyrosine phosphatase receptor type D)
- RBM20 (RNA binding motif protein 20)
- CHD9 (chromodomain helicase DNA binding protein 9)
- FTL (ferritin light chain)
- RPL5 (ribosomal protein L5)
- RUNX1T1 (RUNX1 partner transcriptional co-repressor 1)
- DPH6 (diphthamine biosynthesis 6)
- RIGI (RNA sensor RIG-I)
- PDE3A (phosphodiesterase 3A)
- RPS12 (ribosomal protein S12)
- H3-3B (H3.3 histone B)
- PTPRM (protein tyrosine phosphatase receptor type M)
- RPS19 (ribosomal protein S19)
- SMURF2 (SMAD specific E3 ubiquitin protein ligase 2)
- RPL12 (ribosomal protein L12)
- PRPF3 (pre-mRNA processing factor 3)
- MACF1 (microtubule actin crosslinking factor 1)
- HDAC5 (histone deacetylase 5)
- DNM3 (dynamin 3)
- SMAD3 (SMAD family member 3)
- RPL36 (ribosomal protein L36)
- EIF2AK2 (eukaryotic translation initiation factor 2 alpha kinase 2)
- PSD3 (pleckstrin and Sec7 domain containing 3)
- PRKCA (protein kinase C alpha)
- RPS6 (ribosomal protein S6)
- RPTOR (regulatory associated protein of MTOR complex 1)
- TERF2IP (TERF2 interacting protein)
- TPI1 (triosephosphate isomerase 1)
- RPS27 (ribosomal protein S27)
- KLF6 (KLF transcription factor 6)
- CD55 (CD55 molecule (Cromer blood group))
- CDK12 (cyclin dependent kinase 12)
- PTPRK (protein tyrosine phosphatase receptor type K)
- NFAT5 (nuclear factor of activated T cells 5)
- ANKS1A (ankyrin repeat and sterile alpha motif domain containing 1A)
- SOX4 (SRY-box transcription factor 4)
- GLG1 (golgi glycoprotein 1)
- S100A6 (S100 calcium binding protein A6)
- S100A9 (S100 calcium binding protein A9)
- RPL34 (ribosomal protein L34)
- COL6A1 (collagen type VI alpha 1 chain)
- USP36 (ubiquitin specific peptidase 36)
- RPL26 (ribosomal protein L26)
- IGFBP5 (insulin like growth factor binding protein 5)
- UNC5B (unc-5 netrin receptor B)
- NACA (nascent polypeptide associated complex subunit alpha)
- SSH1 (slingshot protein phosphatase 1)
- TENT5A (terminal nucleotidyltransferase 5A)
- TRIM56 (tripartite motif containing 56)
- MDK (midkine)

Decreased expression (100):
DDX1 LSAMP FAM13A NAMPT SYT1 HSP90B1 UBR5 DTNA PCDH9 COL3A1 NALF1 HSPA5 HSP90AA1 GPBP1 KMT2C HELZ NREP SOS1 PABPC1 ASCC3 CADM2 TOP2A CDH10 SCN9A DST
ZNF804A NUP58 ADGRG6 SETD5 SLC8A1 TRIB2 PTK2 XPR1 MAP3K2 SLC25A36 P4HB PDE4D SCAF11 NCAM2 PDIA3 NGLY1 CENPF SCD FNDC3B CD36 ITPR2 ERRFI1 HSP90AB1 CPED1 KDM3A
EYA1 SPAG16 QKI RAD21 FAM162A RBMS3 CACNA2D1 RERE PLCB1 NUFIP2 PIK3C2A BIRC2 B3GALT1 PPP1CB MMP12 HAND2 ZNF148 SUCO RBM39 NUCKS1 NRG1 MIB1 DLC1 EGLN1 RFX7
RAP1B SEC23A BIRC6 PIK3C3 YWHAE IL1RAPL1 ZMYM2 LUM IPO7 ERO1A SPAG9 UGCG ROBO1 VPS35 RNF145 HOOK2 NF1 C1orf21 TAF1D ANKS1B AOPEP ROBO2 PRKDC CACNB2 LAMC1
